# Sotalol-2000 mg/kg in Water-Rat-Liver-3d

Organism: Rattus norvegicus
Source: Enrichr library DrugMatrix
Set type: genes differentially expressed in rat or human cells and tissues after a compound
Resource: https://ntp.niehs.nih.gov/drugmatrix/

Up-regulated or higher (325):
A2m Aadat Abcb11 Abcc2 Abhd17c Acaca Acly Acox1 Acox2 Acsl1 Acsl4 Acsm2 Acss2 Acta2 Adh1c Adhfe1 Adi1 Adora3 Adtrp Ahcy Akap4 Akr1c14 Akr1d1 Alb Aldh3a2
Aldh6a1 Ankrd13c Apcs Apoa2 Apoa5 Apoc1 Arf4 Arl8b Atad1 Tat Atosa Atp1b1 Atp2b1 Atp5f1a Atp5mc3 Atp6ap2 Avpr1a Bag3 Banf1 Bkgd Btbd1 C17h6orf62-ps1 C1qbp C1s C2
C3 C4bpa C4bpb C9 Ca3 Canx Ccdc47 Ccl22 Ccl6 Cd53 Cd63 Cd74 Cdc42 Cdc42ep4 Cdc50a Cdh1 Cdkn1a Cept1 CES5 Chka Clcn1 Clec4f Clpx Cltc Clu
Coa5 Copa Copb2 Cp Cpq Cpt1a Cth Ctla2a Ctsc Ctsl Ctss Cxcl1 Cycs Cyp1a2 Cyp2c11 Cyp2c22 Cyp2c6 Cyp3a23-3a1 Cyp51 Cyp7a1 Dapk1 Ddx27 Ddx6 Depp1 Dgat2
Dhtkd1 Dlat Dmgdh Dnajb9 Dpys Dstn Dusp2 Dusp7 Ebp Ehhadh Eif5 Emc3 Enc1 Enpp3 Ephx1 Esd Faap24 Fads1 Fah Fasn Fbxw5 Fetub Fmo3 Fmo5 Fth1
G6pc1 Gabarap Gars1 Gbe1 Gck Gckr Gclc Gda Gk Glod5 Glul Gnai3 Gpnmb Gstm1 Gstt3 Gys2 Hadh Havcr1 Herpud1 Hhex HIAT1 Hibadh Hmga2 Hmgcr Hmgcs1
Hmgn1 Hnrnpa1 Hnrnpf Hnrnpk Hp Hprt1 Hrg Hsbp1 Hsd17b12 Hspa5 Ibsp Icam1 Ifrd1 Il6r Il6st Insig2 Ip6k2 Itih3 Itih4 Ivns1abp Kcna2 Klf9 Pnp Kynu Lamp2
Ldhal1 Litaf Lman1 LOC100910973 LOC120102456 LOC498277 LOC679725 Magt1 Man1a1 Mapk6 Marchf6 Me1 Mfsd2a Mgat3 Mif Minpp1 Mrfap1 Mrps31 Msmo1 Msrb1 Mtarc1 Mtch2 Myo1b Napa Ndufb10
Nfib Nipsnap3a Nlgn2 Nme1 Npm1 Nptxr Nsdhl Nudt4 Nupr1 Osbpl9 P4hb Pabir1 Pcbp1 Pck1 Pdia3 Pdk4 Pecr Perp Pgam1 Pgk1 Pgrmc1 Pigr Pklr Plac8 Plg
Plpp3 Pnpla2 Polg2 Pon1 Popdc2 Ppp2ca Ppp2r1b Proc Psma1 Psmd2 Psme4 Pttg1ip Pxmp2 Pyroxd2 Rab5if Rad23b Rapgef5 Rarb Rbm39 Rbm8a Retreg1 Retsat RGD1309362 Rnase4 Rnaset2
Rnf5 Rpl6 Rps8 Rrbp1 RT1-Da Sc5d Scp2 Sdcbp Sdf4 Sds Sec22b Secisbp2l Selenoi Selenop Serp1 Serpina3c Serpina3n Serpind1 Sert1 Sirt5 Slc10a1 Slc25a25 Slc27a2 Slc2a2 Slc38a2
Slc38a3 Slc40a1 Slc6a13 Slco1a1 Smad5 Smim14 Snw1 Snx3 Snx5 Srd5a1 Srsf11 Srsf5 Ssr3 Stard7 Stat1 Stat3 Stk10 SULT1C1 Sypl1 Tacr1 Tardbp Tceal8 Tcp1 Tfrc Thada
Tmem176a Tmem97 Tpm4 Tram1 Tsc22d3 Tubb4b Txnip Ube2b Ube2g2 Ubl3 Ubqln1 Ugdh UGT1A6 Upb1 Uso1 Vdac2 Vmp1 Vtn Wbp2 Ybx3 Yipf1 Ywhah Zfand6 Zfp354a Zfp638

Down-regulated or lower (275):
Nrep, Cox7a2l, Acaa1b, Nipsnap1, Rpl12, Polr2g, Sdhb, Itm2c, Bola3, Use1, Jtb, Fcna, C18h18orf32, Mpc1, Nr1h3, Psmb3, Snrnp25, Gsta2, Mrpl28, Haao, Rpl39, Atp6v0b, Ostf1, Cyp3a18, Ppa1,
Psmb7, Map2k5, Sparc, Ddc, Prph, Rps19, Fabp1, Cisd3, Ndufb7, Prdx2, Lrp1, Sec63, Hacl1, Pgls, Rps10, Naxd, Mat2b, Usp3, Akap17a, Txndc15, F10, Lamtor1, Amacr, G3bp2, Rps3a,
Tmem256, Prdx4, Tbca, Atp5po, Psmc2, Thap3, Ndufa5, Rps20, Vps29, Bri3, Nfe2l2, Eef1b2, Trappc6a, Nedd8, Nit2, Apoa1, Hspa8, Cyp4f6, Lias, Tor1a, Ndufb8, Ephx2, Pts, Cyp2e1, Asgr2,
Rpl23, Exosc4, Uox, Manf, Cope, Gnpnat1, Akr1a1, Tmed9, Sod1, Fcgrt, Gchfr, Ccs, Hikeshi, Nme2, Selenbp1, Atp5mf, Crym, Bola1, Cxcl12, Txn1, Glyatl2, Acadvl, Tsku, RGD1564906, Mtarc2,
Psme1, Myh9, Tst, Dmac1, Rab29, Baat, Mbl1, Fbxo9, Urod, Timm10, Dhrs1, Tmed7, C1h11orf58, Rab11a, Ugt2b15, Camk1, Babam2, Cyb5a, Urah, Mrps24, Klc4, Dcxr, Zdhhc16, Stard10, Col18a1,
Polr2i, Ccdc126, Acaa2, Trir, G0s2, Tmt1a, Samm50, Acadm, Abcb6, Ivd, Mcee, Churc1, Ang, Stat2, HSD3B, Pdcd6ip, Atp5mc1, Eif2s1, Grhpr, RGD1565157, Cox7b, Lyplal1, Acadl, Hao2, Gc,
Prodh2, Bsg, Mterf4, Cmbl, Jagn1, Mrps23, Zfp36l2, Sar1b, Exosc5, Pop5, Rnls, Vps25, Sdc2, Nubp1, Pbld1, Kmt2b, Mrpl18, Sdf2l1, Cela1, Rps17, Pemt, Timm13, Ubl4a, Nme3, Cdo1,
Cpb2, Lipc, Isca1, Fmc1, Rpl32, Prkd3, Rpl10, Pfdn5, Gsta3, Rps11, Apoe, Anapc11, Acads, Abcc6, Eef2, Rbis, Rps15, Tmem205, Pon2, Slc25a30, Sult1a1, Pccb, Stac3, Phlda3, Vkorc1,
Lamtor2, Mrpl16, Ndufs7, Isca2, Alad, Dus1l, Fam98a, Mpst, Sult1e1, Qprt, Acad8, Ldha, Azgp1, Wfdc2, Bckdhb, Pah, Pfdn1, Jade1, Ndufv2, Cox14, Swi5, Mrps33, Cuta, RGD1561181, Ndufb11,
Dnajc15, Ftcd, Cpn1, Gnmt, Khk, Rarres2, Stmn1, Mgmt, Itpa, Fabp7, Cops9, Serpina3m, Selenow, Yrdc, Guk1, Slc22a1, LOC120101643, Hsd17b2, Ccdc12, Macrod1, Ssna1, Zfp36l1, Eif4a1, Trap1, Tbce,
Prelid1, Gamt, Npc2, Mrpl14, Cyp2a2, Naxe, Tmem223, Gadd45gip1, Pdia5, Slc22a18, Uqcc2, Mrpl15, Tmem50a, Rbp1, Adra2b, Cd302, Echdc2, Stt3b, Tpt1, Rps6, Gucy1b2, Furin, Gclm, Spp2, Serpina10
